Gene set: MGCD-265
Species: Homo sapiens
Database: Enrichr library LINCS L1000 Chem Pert Consensus Sigs
Set type: genes differentially expressed after treatment with a drug or compound
Resource: https://maayanlab.cloud/sigcom-lincs/#/Download

Up-regulated or higher (249):
ACAT2, ACTR6, ADD3, ADM, ADORA2B, ALG5, AMIGO2, AOC1, APIP, ARG2, ARL1, ARMCX1, ASCL1, ATP5MG, ATP8B1, AUTS2, B3GALT2, BAD, C1R, C2CD5, CASP2, CCDC91, CCL20, CCNE2, CD177,
CD58, CD69, CDH1, CEACAM5, CFB, CFD, CHPT1, CKAP4, CLEC7A, CNIH1, CNIH4, CNN3, CNPY3, COBLL1, COCH, COIL, COL21A1, COX7B, COXFA4L2, CPA3, CPM, CRY1, CRYAB, CSRP2, CST1,
CTSS, CYCS, DACT1, DAPK1, DDIT3, DEPTOR, DMAC2L, DNAJB9, DNMT3B, DPYSL2, DRC8, EIF2S3, EIF5A, ENOPH1, ENSA, ERBB3, ESRP1, F13A1, FADS1, FAM149A, FBXO3, FDFT1, FIS1, G3BP1, GAS1,
GCHFR, GLTP, GNA11, GNAI1, GNPTAB, GOLPH3L, GOLT1B, GTPBP8, HACD3, HDGFL3, HERPUD1, HGF, HILPDA, HLA-DQA1, HLA-DQB2, HMGB2, HNRNPL, HPGD, HSPB8, IDI1, IFITM1, IFITM2, IFRD2, IMPA2, INSIG1,
IPO5, ITM2A, KDM3A, KIT, KRT13, KRT19, KRT8, LIN28A, LITAF, LOX, LPAR6, LRRC1, LXN, LYPLA1, MAF, MAFB, MAGEA12, MAGEA3, MAGEA6, MAT2B, MB, MBNL2, MCUB, MDK, MED21,
MNAT1, MSMO1, MXI1, MYBPC1, MYH10, N4BP2L2, NAMPT, NANOG, NAT1, NCK1, NCOA1, NCOA2, NDN, NLGN1, NME5, NRIP3, NSDHL, NUPR1, NUSAP1, NUTF2, OLR1, OPHN1, OSER1, OXR1, P3H2,
PDCD10, PDZRN3, PERP, PGAM1, PIGK, PIK3IP1, PITX1, PLAAT4, PLBD1, PLCB1, PLK2, PLN, PLOD2, PNMA2, PPP1R3C, PPP2R3C, PRDX2, PRKAR2B, PROM1, PRPS2, PSPH, PTGES, PTPRC, PTS, PTX3,
PUDP, PWP1, PXMP2, PYCARD, QPCT, RAB11FIP2, RAP2B, RBBP4, RBM34, RCBTB2, RCN1, RHOBTB3, RLN1, RND3, RNF13, ROBO1, RRS1, RSL24D1, S100PBP, SAMSN1, SC5D, SCD, SECTM1, SELENOT, SELENOW,
SEPHS1, SERPINB9, SERPINF1, SIRT3, SLC14A1, SLC16A4, SLC2A3, SLC38A2, SOD2, SORBS3, SPART, SPON2, SPRR3, STAP2, STUB1, SUB1, TBL1XR1, TCEA1, TENT5C, TERF1, TF, TFPI, TGFB1I1, THAP11, TMBIM4,
TMEM126B, TMEM14B, TMEM38B, TMEM45A, TMEM47, TMPRSS11E, TNFRSF11B, TNNT1, TRAM1, TUBB6, UAP1, UBE2V2, UFM1, UGP2, VCAM1, VCAN, VLDLR, ZBED8, ZEB2, ZFAND1, ZFPM2, ZNF329, ZNF91, ZSCAN18

Down-regulated or lower (243):
CYP1B1 IGFBP5 EPHB2 ISG15 ATP6AP1 TM9SF3 TPX2 NDC1 IFI44L ACP6 CDR2L LIF MLPH TRPM4 SCGB2A2 ADAM19 COL6A3 PCDH9 LIPG SPARCL1 ABCC3 MACF1 MKI67 CD74 GOLM1
VDR VTCN1 RETSAT RPS6KA1 PDK4 ETV5 NFATC3 CD40 KIF14 CIAO3 ABCC5 CTSG SETD5 TNFRSF1B SRPX MCCC2 CSK TUBA4A PLEK2 COL9A2 PRPF6 DHRS1 MT1F CCN1 MAD1L1
TFF1 SASH1 EGR2 IFI44 KRT17 CADM1 MARCKSL1 FUCA1 SPON1 SFN PALLD SCG5 ATP10D PSMD3 MT1E SCGB1D2 ASL ITGA3 TIE1 BACH2 TRIP13 RASSF2 KRT81 TKTL1 FABP4
SERPINB5 RAC2 ADO MMP1 FAH TMEM131 CLCA1 KLF4 CRABP2 DDX42 CRYBG1 OXTR INHBB AQP1 TGFBI FOSL1 RHOB EMP1 AHCYL1 SLC75A1 GSN ACTA2 MT2A ITGB4 SERPINE2
FABP5 EIF3B TDO2 CHI3L1 KRT14 MGLL DYNC1H1 ZDHHC11 ENG MED24 ITPR1 NEDD9 APMAP SOX9 BIK INPP1 UNC13B TGM2 HYAL1 KIF1B CPS1 FAF2 S100A2 PTGER4 SLAMF7
CCR7 EDEM1 ETFB ARNT2 SLC7A11 A2M NES GAL PBK AFTPH LPXN RERE IFI27 CLUH F3 MAN2B1 DUSP4 ACTN1 QDPR VWF HMGCS2 TGFBR2 ENPP2 CHMP6 PTPN7
RPS6KA2 CD70 PLAU KRT7 EPHA2 IFIT1 ECI2 PLXNB2 CLDN3 FLNA BASP1 TIMP1 PRSS21 HGD VEGFC SLCO1B3 STX1A ERMP1 RAB4A GLA CXCL14 G6PD USP18 LASP1 ANO1
HEATR1 COL7A1 KLK5 MX1 ABCC2 CCNB1 SUPV3L1 AIFM1 SPP1 SEC14L1 CPT1A CXCR5 MET ATP5F1B ABLIM1 PEA15 TOMM34 MMP7 SST CD93 REG3A CLIP2 LAP3 ALCAM KCNN4
KLF7 TUBB2A HTRA2 COL4A2 ACKR1 MT1H MT1X LAMP3 KLK8 MT1G MT1HL1 LAMC2 CYP1A1 HOMER1 DPEP3 TFAP2A TRIB2 PCSK1N IER2 AREG CLU GGT1 CD320 POLR2A EPB41L4B
CTSL ACTN4 TMEM204 FGFR2 PCGF2 SIDT2 NT5E PLVAP RALB SFTPC GALNT7 HLA-DOB AKR1B10 PMM2 REG1A CA2 CLDN5 CDC42BPB
